Set: CPC007 PC3 24H-BRD-K95196255-10.0
Species: Homo sapiens
Database: Enrichr library LINCS L1000 Chem Pert
Set type: genes differentially expressed after treatment with a drug or compound
Resource: https://clue.io/

Up-regulated or higher (77):
- PPIL2 (peptidylprolyl isomerase like 2)
- CDKN2D (cyclin dependent kinase inhibitor 2D)
- CEP76 (centrosomal protein 76)
- VWA7 (von Willebrand factor A domain containing 7)
- STIMATE (STIM activating enhancer)
- PRCP (prolylcarboxypeptidase)
- LAMA2 (laminin subunit alpha 2)
- C5 (complement C5)
- DNAJC16 (DnaJ heat shock protein family (Hsp40) member C16)
- GABRB3 (gamma-aminobutyric acid type A receptor subunit beta3)
- PMP22 (peripheral myelin protein 22)
- MVB12B (multivesicular body subunit 12B)
- MPIG6B (megakaryocyte and platelet inhibitory receptor G6b)
- ADH5 (alcohol dehydrogenase 5 (class III), chi polypeptide)
- ABCA4 (ATP binding cassette subfamily A member 4)
- ADCYAP1 (adenylate cyclase activating polypeptide 1)
- CCL25 (C-C motif chemokine ligand 25)
- ATP2B1 (ATPase plasma membrane Ca2+ transporting 1)
- GALR2 (galanin receptor 2)
- SNCA (synuclein alpha)
- CDC42EP1 (CDC42 effector protein 1)
- NR2F6 (nuclear receptor subfamily 2 group F member 6)
- PSMB8 (proteasome 20S subunit beta 8)
- UBQLN2 (ubiquilin 2)
- ARHGAP19 (Rho GTPase activating protein 19)
- EIF3M (eukaryotic translation initiation factor 3 subunit M)
- ST3GAL6 (ST3 beta-galactoside alpha-2,3-sialyltransferase 6)
- ARHGAP22 (Rho GTPase activating protein 22)
- TRAPPC3 (trafficking protein particle complex subunit 3)
- GRN (granulin precursor)
- EDNRB (endothelin receptor type B)
- PNLIPRP2 (pancreatic lipase related protein 2 (gene/pseudogene))
- ATF2 (activating transcription factor 2)
- AP2S1 (adaptor related protein complex 2 subunit sigma 1)
- CPD (carboxypeptidase D)
- ACVR1 (activin A receptor type 1)
- EFCAB11 (EF-hand calcium binding domain 11)
- GYS1 (glycogen synthase 1)
- CTRB2 (chymotrypsinogen B2)
- AKT1 (AKT serine/threonine kinase 1)
- EIF1AX (eukaryotic translation initiation factor 1A X-linked)
- GATA1 (GATA binding protein 1)
- KIF2C (kinesin family member 2C)
- CASP6 (caspase 6)
- AASS (aminoadipate-semialdehyde synthase)
- ITGB3 (integrin subunit beta 3)
- DCAF11 (DDB1 and CUL4 associated factor 11)
- APOE (apolipoprotein E)
- CBLL1 (Cbl proto-oncogene like 1)
- ALDH3A2 (aldehyde dehydrogenase 3 family member A2)
- OR2B2 (olfactory receptor family 2 subfamily B member 2)
- UGT8 (UDP glycosyltransferase 8)
- DARS1 (aspartyl-tRNA synthetase 1)
- DPM2 (dolichyl-phosphate mannosyltransferase subunit 2, regulatory)
- HLA-C (major histocompatibility complex, class I, C)
- CHRNG (cholinergic receptor nicotinic gamma subunit)
- PAX4 (paired box 4)
- JPT2 (Jupiter microtubule associated homolog 2)
- AK2 (adenylate kinase 2)
- ASIC2 (acid sensing ion channel subunit 2)
- NOX4 (NADPH oxidase 4)
- CLN5 (CLN5 lysosomal BMP synthase)
- ARHGAP28 (Rho GTPase activating protein 28)
- ADSL (adenylosuccinate lyase)
- BCR (BCR activator of RhoGEF and GTPase)
- GADD45B (growth arrest and DNA damage inducible beta)
- CDC14A (cell division cycle 14A)
- RAP1GAP (RAP1 GTPase activating protein)
- BIRC2 (baculoviral IAP repeat containing 2)
- ASMTL (acetylserotonin O-methyltransferase like)
- CRISP1 (cysteine rich secretory protein 1)
- NFATC3 (nuclear factor of activated T cells 3)
- COL1A1 (collagen type I alpha 1 chain)
- PLCE1 (phospholipase C epsilon 1)
- FBXL12 (F-box and leucine rich repeat protein 12)
- C11orf71 (chromosome 11 open reading frame 71)
- FLJ42627 (uncharacterized LOC645644)

Down-regulated or lower (40):
DR1, ARNT, AFF1, ZNF10, HIF1AN, FAM120A, DYNLL1, FCMR, CALCRL, EPRS1, P4HA2, EED, OR10J1, CPOX, FAM131B, H3-3B, NPC1, GPRASP3, POLG2, ALDOA, NR0B1, OXCT1, ATP2B2, FOXA2, BMP7,
DICER1, FGFR2, BABAM2, TRIB1, NR0B2, SIRAL2, ODR4, IL6ST, LPGAT1, ZNF287, HFE, ZNF862, PAICS, FGF2, MAPKAPK2
